# CPC006 HA1E 6H-curcumin-48.0

Organism: Homo sapiens
Source: Enrichr library LINCS L1000 Chem Pert
Set type: genes differentially expressed after treatment with a drug or compound
Resource: https://clue.io/

Up-regulated or higher (67):
- ASRGL1 (asparaginase and isoaspartyl peptidase 1)
- BSPRY (B-box and SPRY domain containing)
- BTF3P11 (basic transcription factor 3 pseudogene 11)
- CINP (cyclin dependent kinase 2 interacting protein)
- CLCNKB (chloride voltage-gated channel Kb)
- CYP2A7P1 (cytochrome P450 family 2 subfamily A member 7 pseudogene 1)
- DTNA (dystrobrevin alpha)
- DTNB (dystrobrevin beta)
- DVL1 (dishevelled segment polarity protein 1)
- HAVCR1 (hepatitis A virus cellular receptor 1)
- HSPA13 (heat shock protein family A (Hsp70) member 13)
- HSPH1 (heat shock protein family H (Hsp110) member 1)
- IGHM (immunoglobulin heavy constant mu)
- IL16 (interleukin 16)
- IL17RC (interleukin 17 receptor C)
- IL25 (interleukin 25)
- INO80B (INO80 complex subunit B)
- ITCH (itchy E3 ubiquitin protein ligase)
- ITGA2B (integrin subunit alpha 2b)
- ITGB3 (integrin subunit beta 3)
- ITPK1 (inositol-tetrakisphosphate 1-kinase)
- ITSN1 (intersectin 1)
- KCND3 (potassium voltage-gated channel subfamily D member 3)
- KDM4C (lysine demethylase 4C)
- KPNB1 (karyopherin subunit beta 1)
- KRT4 (keratin 4)
- LDLRAP1 (low density lipoprotein receptor adaptor protein 1)
- LILRB3 (leukocyte immunoglobulin like receptor B3)
- MARS1 (methionyl-tRNA synthetase 1)
- MELK (maternal embryonic leucine zipper kinase)
- NCAPD2 (non-SMC condensin I complex subunit D2)
- NPDC1 (neural proliferation, differentiation and control 1)
- NR0B1 (nuclear receptor subfamily 0 group B member 1)
- NR0B2 (nuclear receptor subfamily 0 group B member 2)
- NREP (neuronal regeneration related protein)
- OGT (O-linked N-acetylglucosamine (GlcNAc) transferase)
- OSBPL7 (oxysterol binding protein like 7)
- PLXNB2 (plexin B2)
- POLR1HASP (POLR1H antisense, pseudogene)
- PRPF4 (pre-mRNA splicing tri-snRNP complex factor PRPF4)
- PTMA (prothymosin alpha)
- RBFOX1 (RNA binding fox-1 homolog 1)
- RREB1 (ras responsive element binding protein 1)
- TADA3 (transcriptional adaptor 3)
- TBC1D1 (TBC1 domain family member 1)
- TFB2M (transcription factor B2, mitochondrial)
- THAP11 (THAP domain containing 11)
- TOX4 (TOX high mobility group box family member 4)
- ZNF783 (zinc finger protein 783)
- ZNF787 (zinc finger protein 787)
- ZNF79 (zinc finger protein 79)
- ZNF839 (zinc finger protein 839)
- ZNF84 (zinc finger protein 84)
- ZNF93 (zinc finger protein 93)
- ZNHIT1 (zinc finger HIT-type containing 1)
- ZNHIT2 (zinc finger HIT-type containing 2)
- ZNHIT3 (zinc finger HIT-type containing 3)
- ZNHIT6 (zinc finger HIT-type containing 6)
- ZNRF4 (zinc and ring finger 4)
- ZP2 (zona pellucida glycoprotein 2)
- ZPBP (zona pellucida binding protein)
- ZRSR2 (zinc finger CCCH-type, RNA binding motif and serine/arginine rich 2)
- ZSCAN12 (zinc finger and SCAN domain containing 12)
- ZSCAN16 (zinc finger and SCAN domain containing 16)
- ZXDB (zinc finger X-linked duplicated B)
- ZYX (zyxin)
- ZZEF1 (zinc finger ZZ-type and EF-hand domain containing 1)

Down-regulated or lower (113):
HOMER2 IGFBP1 DAZAP1 AMDHD2 SKP1 ARHGAP32 METRN AOAH PPP1R17 PRKAR1B CACNB1 BBIP1 TMCO1 DECR1 DHX34 CD6 RECK OXA1L NUP153 ARHGEF18 MYO10 CPS1-IT1 GULP1 APOC4 CHD7
STX4 COPS8 FUBP1 CALU PSMD9 ASAP2 RTN3 CUL4A FGA XPNPEP3 ASGR2 CA12 EDEM3 CPS1 BRF1 SORBS3 EGFR FFAR2 LYRM1 ACSL1 BAP1 CTTN ZNF274 CWC25 GRM5
EHMT1 DRAM1 ARHGAP28 CUL5 FGL2 CNTLN HLA-DQB1 CREB1 BABAM2 CARMIL1 CCDC6 FDFT1 ABLIM1 CD48 ASAP3 C6orf62 ZNF329 CHRNB1 FLOT1 ALOX5AP NR1H2 EXO5 CSNK2A1 ARID5B COPS7B
ADO C3 AHCYL2 CASP6 LYRM9 ATP6V0E2 NOTCH1 CACNA1I DNAJC16 KCNMA1 BCR ACACB NALF2 AGK DKK3 CCL5 SATB1 DLG1 DDR1 ISYNA1 ADAMTS7 ARL4D SERPINA6 APPBP2 CDC25B
CREBL2 ELK1 CLCN4 TP53BP1 ATF4 GJD2 CYP2A7 NNT TBC1D31 GUSBP11 B4GALT7 FBXL12 EDNRB
